Gene set: Homoharringtonine_NCI-H1792
Species: Homo sapiens
Database: Harmonizome dataset Tahoe Therapeutics Tahoe 100M Perturbation Atlas
Description: Homoharringtonine perturbation in NCI-H1792 cell line (Tahoe Therapeutics)
Set type: drug perturbation
Association: gene-drug perturbation associations by differential expression of gene following drug perturbation
Measurement: gene expression by RNA-seq

Increased expression (100):
- CXCL8 (C-X-C motif chemokine ligand 8)
- AKAP12 (A-kinase anchoring protein 12)
- STC1 (stanniocalcin 1)
- HMGA2 (high mobility group AT-hook 2)
- ANGPTL4 (angiopoietin like 4)
- ADM (adrenomedullin)
- PKM (pyruvate kinase M1/2)
- HDAC9 (histone deacetylase 9)
- TXNRD1 (thioredoxin reductase 1)
- MAP4K4 (mitogen-activated protein kinase kinase kinase kinase 4)
- ITGA2 (integrin subunit alpha 2)
- SAMD9 (sterile alpha motif domain containing 9)
- GRB10 (growth factor receptor bound protein 10)
- SQSTM1 (sequestosome 1)
- NAV2 (neuron navigator 2)
- PHLDA1 (pleckstrin homology like domain family A member 1)
- ENO1 (enolase 1)
- BTG1 (BTG anti-proliferation factor 1)
- TFPI2 (tissue factor pathway inhibitor 2)
- FOSL1 (FOS like 1, AP-1 transcription factor subunit)
- RND3 (Rho family GTPase 3)
- HIVEP2 (HIVEP zinc finger 2)
- RAI14 (retinoic acid induced 14)
- BIRC3 (baculoviral IAP repeat containing 3)
- ERRFI1 (ERBB receptor feedback inhibitor 1)
- AMPD3 (adenosine monophosphate deaminase 3)
- SNX9 (sorting nexin 9)
- ABTB2 (ankyrin repeat and BTB domain containing 2)
- SP100 (SP100 nuclear body protein)
- CDCP1 (CUB domain containing protein 1)
- MCL1 (MCL1 apoptosis regulator, BCL2 family member)
- IL6ST (interleukin 6 cytokine family signal transducer)
- BNIP3 (BCL2 interacting protein 3)
- KTN1 (kinectin 1)
- RPS12 (ribosomal protein S12)
- IMMP2L (inner mitochondrial membrane peptidase subunit 2)
- SERTAD2 (SERTA domain containing 2)
- PARP14 (poly(ADP-ribose) polymerase family member 14)
- HSP90AA1 (heat shock protein 90 alpha family class A member 1)
- ARHGAP5 (Rho GTPase activating protein 5)
- PLEKHA6 (pleckstrin homology domain containing A6)
- AHNAK (AHNAK nucleoprotein)
- THBS1 (thrombospondin 1)
- IFI44L (interferon induced protein 44 like)
- TMSB4X (thymosin beta 4 X-linked)
- ANTXR2 (ANTXR cell adhesion molecule 2)
- SKIL (SKI like proto-oncogene)
- SLC4A7 (solute carrier family 4 member 7)
- NDRG1 (N-myc downstream regulated 1)
- HMGA1 (high mobility group AT-hook 1)
- PLIN2 (perilipin 2)
- FRMD6 (FERM domain containing 6)
- PTK2 (protein tyrosine kinase 2)
- MYH9 (myosin heavy chain 9)
- MYO10 (myosin X)
- GPRC5A (G protein-coupled receptor class C group 5 member A)
- SYNJ2 (synaptojanin 2)
- NAP1L1 (nucleosome assembly protein 1 like 1)
- PALM2AKAP2 (PALM2 and AKAP2 fusion)
- KDM7A (lysine demethylase 7A)
- CEP250 (centrosomal protein 250)
- MARCKS (myristoylated alanine rich protein kinase C substrate)
- VEGFC (vascular endothelial growth factor C)
- PCBP2 (poly(rC) binding protein 2)
- R3HDM2 (R3H domain containing 2)
- GBE1 (1,4-alpha-glucan branching enzyme 1)
- LDHA (lactate dehydrogenase A)
- EIF2AK2 (eukaryotic translation initiation factor 2 alpha kinase 2)
- PLOD2 (procollagen-lysine,2-oxoglutarate 5-dioxygenase 2)
- CEMIP2 (cell migration inducing hyaluronidase 2)
- DTNA (dystrobrevin alpha)
- ARHGAP15 (Rho GTPase activating protein 15)
- HIVEP1 (HIVEP zinc finger 1)
- VEGFA (vascular endothelial growth factor A)
- BMAL2 (basic helix-loop-helix ARNT like 2)
- ZEB2 (zinc finger E-box binding homeobox 2)
- MX1 (MX dynamin like GTPase 1)
- KLF6 (KLF transcription factor 6)
- HNRNPU (heterogeneous nuclear ribonucleoprotein U)
- JARID2 (jumonji and AT-rich interaction domain containing 2)
- SRGAP1 (SLIT-ROBO Rho GTPase activating protein 1)
- DCBLD2 (discoidin, CUB and LCCL domain containing 2)
- AGO2 (argonaute RISC catalytic component 2)
- DNAJB14 (DnaJ heat shock protein family (Hsp40) member B14)
- EMP1 (epithelial membrane protein 1)
- EXT1 (exostosin glycosyltransferase 1)
- EIF5B (eukaryotic translation initiation factor 5B)
- TIMP1 (TIMP metallopeptidase inhibitor 1)
- SECISBP2 (SECIS binding protein 2)
- FAM107B (family with sequence similarity 107 member B)
- EEF2 (eukaryotic translation elongation factor 2)
- BHLHE40 (basic helix-loop-helix family member e40)
- MTSS1 (MTSS I-BAR domain containing 1)
- LRRC28 (leucine rich repeat containing 28)
- FOXL1 (forkhead box L1)
- RPL9 (ribosomal protein L9)
- ANKRD26 (ankyrin repeat domain 26)
- NAV3 (neuron navigator 3)
- PRG2 (proteoglycan 2, pro eosinophil major basic protein)
- OTUD4 (OTU deubiquitinase 4)

Decreased expression (100):
PDE4D, HSP90B1, HSPA5, GOLGA4, EGR1, RBM39, GPC6, IGFBP3, LMAN1, P4HB, TTC3, PPP1R15A, GAPDH, RAB1A, SYT1, GFPT1, SEC31A, FN1, FNDC3B, DLG1, CALU, PSD3, CANX, HDLBP, LOX,
ASH1L, KMT2C, NAMPT, SPAG9, COPA, CSGALNACT1, FAM20C, MON2, SERPINE2, INPP4B, DPYD, SRP54, TMEM263, PRELID2, SEC24D, HIF1A, ANKHD1, VIM, FBXL13, COG5, LRRC49, PDE4C, KLF10, KDM3A, ETV6,
CDH2, BAZ1A, MAD1L1, TPST1, TBC1D8, LIMCH1, TMSB10, PTMA, CPED1, HM13, SMC4, ZCCHC7, HIVEP3, SETD5, TAS2R14, VMP1, RABGEF1, RERE, SEPTIN2, PDIA3, SCD, CALR, BRAF, UBR5, COPB1,
TRA2A, ZMYND8, MYO9A, NCOA7, BIRC6, EIF2AK3, GADD45B, CACNA2D3, IER2, MORF4L2, LIMS1, FNIP1, CNOT2, SEC23A, ARID4B, CTNND1, GOLGA3, AP3B1, MRPS6, SBF2, PIK3C2A, MBD5, STRN3, SLC5A3, CLIC4
